Gene list: BRD-K09295309
Species: Homo sapiens
Database: Harmonizome dataset LINCS L1000 CMAP Chemical Perturbation Consensus Signatures
Set type: small molecule perturbation
Association: gene-small molecule associations by differential expression of gene following small molecule perturbation
Measurement: gene expression by L1000 assay

Increased expression (266):
ETS2, HTR1E, CTTN, BCAT1, CHM, EPB41L4B, BDH1, PSMG1, AZIN1, HACD3, SHC3, GLTP, PTPN1, ESR2, KPNA1, SLC18A1, RNF19A, SMG1, CRYZ, CNOT7, TBX4, INKA2, ZNF696, TUBGCP4, AP1S1,
CYP11B2, SCAI, ZXDB, SLC35E1, ARF6, EXOC5, KCNJ8, EEA1, MYO1B, RNASEH1, ATG16L1, NR6A1, ADGRF1, ASH1L, BID, NPIPB3, SLC39A9, MCPH1, CRYGD, LPAR4, ADAM17, CRCP, MOBP, SNX24, ZNF224,
GUSBP3, ZZZ3, SIGLEC8, ENTR1, AGPS, EEF1D, COA7, PLIN3, RFX7, NEAT1, CHST7, SYNJ2, HK2, PLEKHA2, VDAC1, MTAP, EDIL3, RIOX2, ACP1, FEV, STRN, KPNA5, REPS1, PAWR, ZNF669,
ETV6, ELAVL3, AKT3, FGF12, PHC3, PDP1, DCAF13, PGM5, HSPA9, ITPR1, ENTREP2, HEATR1, METTL8, GNA14, ZNF493, SYNCRIP, TNFSF15, PTPN3, SLC25A37, ZNF286A, AGPAT5, BMAL2, PPP1R12B, COL8A1, MAP3K2,
YAP1, TSR1, UBASH3A, CAMK2A, POLR1F, CGREF1, GNL3L, FLCN, GNA12, HS3ST3A1, GTF2H3, SPPL2B, SNAPC3, GPR157, ABCB1, ATG7, DDX21, RTRAF, ADSS2, HDGFL3, CCNJL, NUBPL, R3HCC1L, SLC4A8, SIRPB1,
MOCS3, EFR3A, SLC44A1, FERMT1, ADGRE3, GRM3, ZNF430, EIF2S3, ABCA11P, PLCB4, POLG, PPARA, EIF3J, TTLL7, CHD1, FRMPD4, SRSF1, ALDH1B1, UBIAD1, CSNK1A1, SLC35F2, TMEM209, PMS2P3, SLCO1A2, ANKRD1,
TMOD3, GPR22, PRMT2IP, NUP210, SLC6A6, NOS1AP, EPM2A, NME6, DCAF10, GRPEL1, HSF2BP, GNL3, RPP14, SS18, SLC31A2, ZNF551, NBEA, ITGA1, GLUD2, ZNF652, MDM4, PRPF4, TAAR3P, ITCH, IGSF9B,
KHDRBS3, CDHR1, KPNA4, ATP6V1C1, B3GALNT1, CDC42SE1, ALDH3B2, OR2H2, ATF7, HRH2, MTHFS, ASAP1, TLR5, KLHL4, SEMA6A, RPS6KA3, OSMR, IL18, XYLB, MYF5, TRAM1, IARS1, PREX2, AK2, RAB40A,
STK4, MAPKAP1, EHD4, UAP1L1, CHRM3, SSR1, NR1H4, GLOD4, LILRB4, SCRN3, HSD3B2, SERPINI2, MOGAT2, EMSY, ECHDC1, TFB1M, LNPEP, GATC, SCN3B, CACNA1D, FOXN3, CACNG3, POLR2J2, MAP4K5, ZBTB44,
KPNB1, AK5, MYL10, ZNF208, SUGCT, TARS1, METTL16, FFAR2, DBH, MRPL33, SPIN1, SFPQ, LRRTM4, CORO1C, CNPY4, DOCK5, LAMA2, SLC19A4P, ITGB1BP1, MLLT11, VPS13A, TMEM63A, NIPBL, TSPAN6, PUM2,
DIO2, CAMSAP1, VIP, DMD, CPVL, ELK4, GNA13, IRAK1, ZNF93, CDH8, EGR1, CAMKMT, MST1R, ZNF536, CTNNAL1, C8orf33

Decreased expression (197):
UBE2L6 ERCC5 HDAC4 AGT NYNRIN BAZ1B DHX29 ATP5IF1 HBZ MMP1 SRGAP3 TOMM70 BMERB1 RAP1GAP AK1 RAMP2 CLASP1 FXYD1 CADM3 DPY19L1P1 RASIP1 MAP3K7 TCEA2 AGPAT1 DCTN3
CLTCL1 ECH1 H1-2 H2BC21 HLA-B SLC22A17 SMPDL3B KIFBP HS2ST1 KLHDC10 BTN3A3 CCL4 GNAL CCHCR1 TPM1 EZH1 C1R IRF2 CLEC3B S100A8 SRGN S100A13 TRANK1 GMPR KIF11
LDHA CST7 ZSCAN18 CAT HBBP1 ITGAL IL11RA CD248 SMARCD3 IFT27 ACTG2 CBR4 TNNI3 ADD3 PSMB9 HTATSF1 SOSTDC1 TMT1A SPAG7 NENF VAMP5 SLC35A1 SELENBP1 ATP2C1 GGNBP2
TUBB1 TAPBPL XCL1 RERE TIPARP COLEC12 SNX6 YIPF3 PSRC1 TAL1 LCK TROAP SPAG5 NMRK1 HLA-C PRG4 ESPL1 TNFRSF25 WDR70 RAE1 GALR2 CD3D GSDMB FKBPL E4F1
SCAMP3 NDUFB11 DVL2 PPP1R8 PODXL2 CEMIP2 STXBP1 GALC PRAME VPS45 NBAS VPS16 CUL4B ADD1 PYGL TENT4A PBX1 CTSL NDN PRRX2 NAA11 SMPD1 CLCN3 IFI16 CASS4
PAMR1 TAFAZZIN TMEM74B HROB DNAJC1 NIPSNAP1 MAST1 DHX8 MYL6 MSRB2 ALDH1A2 NLRP2 APP TSC2 SKIC2 LARP4 FGD1 NDEL1 TMEM131 VPS35L MTMR1 PCOLCE ECI2 FAM107A ZBTB5
NELFE PALM BTN3A1 NDC80 MAF BSCL2 FANCG SYNRG DRC11 HSD17B10 RXRB RALYL KAZALD1 MOGS DGLUCY THRA ZAP70 ACO2 KIFAP3 KLHDC2 TMEM14A ZBED5 NPRL3 PLAA DPM3
BTG4 TRMT5 GPR161 ST7 GAGE1 SAMM50 LUC7L KDM1A TMEM41B SLC67A2 CIDEA TAF5 WRAP53 NCAPH BPGM FEZ1 MYOZ1 DNTTIP2 RSPH14 ACTN3 CTCF TRIM68
